# CPC017 A549 24H-ub 165 fumarate-10.0

Organism: Homo sapiens
Source: Enrichr library LINCS L1000 Chem Pert
Set type: genes differentially expressed after treatment with a drug or compound
Resource: https://clue.io/

Up-regulated or higher (47):
ABCC8, AKR1B1, ARSD, CAPN10, CCDC30, CDK2AP1, CPD, CYP2A7P1, DNM1L, DYNC1LI2, HACL2, HUS1, ID4, IDS, IL16, ITCH, KCND3, KDM4A, KRT31, LAMP2, LETM1, LMX1B, MARF1, MPP3, NPR1,
NRXN2, NSDHL, OGT, OR10J1, POLR2I, POU4F2, PPIA, PPIC, PROM1, PRPF18, RGS9, SLC35A3, SMYD3, SYTL2, TAPBPL, TBX10, TCP11L1, TJAP1, TLR5, TMEM106C, ZNF407, ZNF440

Down-regulated or lower (43):
ACSBG1 AKT3 ANKRD12 AOAH AOX1 ARL4C ASPN BEX4 BNC2 CASKIN2 CASP10 CCDC33 CD33 CD47 CD81 CDK1 CEP83 CETN3 CLN3 CLPP COL8A1 CRB1 CREBBP DCPS DHRS2
EHD1 EHMT1 EIF1AX GABRR2 GAPDH HCN2 HHEX MTCL1 NUP93 PRB1 PUM2 RASGRF1 RNMT SMAD3 ZNF83 ZNF862 ZNF91 ZSCAN2
